Organism: Homo sapiens
Source: Harmonizome dataset Tahoe Therapeutics Tahoe 100M Perturbation Atlas
Set type: drug perturbation
Association: gene-drug perturbation associations by differential expression of gene following drug perturbation
Measurement: gene expression by RNA-seq

Increased expression (100):
ERO1A, LAMB3, NDRG1, ANXA2, HLA-C, ITGB1, LOC112694756, MYH9, TMSB4X, SMAD3, AKAP12, SPTBN1, IGFBP3, FAM13A, ACTG1, FLNB, SPAG9, AHNAK2, FNDC3B, PGK1, TSC22D2, EZR, LAMC2, CCNY, FUT8,
PLEC, HSP90AB1, FHIP1A, DTNA, CXCL8, FTH1, SEMA4B, TRIO, GRB10, HSPA8, SAMD4A, AHNAK, TNIP1, DDIT4, DYRK1A, HOOK2, SLC5A3, ASPH, APP, ELL2, FLNA, MAP4K4, CTNNA1, PJA2, HPCAL1,
KDM3A, BNIP3, NAMPT, HUWE1, HIF1A, SLC2A1, RBPJ, EIF4H, SF3B1, HNRNPU, ANKRD11, MEF2A, OGA, MCL1, WDR45B, HSPG2, HNRNPA1, PTTG1IP, EEF2, OPTN, AKAP13, DYNC1H1, MARCHF6, HDLBP, UBA6,
F3, BACE2, YTHDC1, TM4SF1, SYNE2, DSPP, LAMA4, ESYT2, ERRFI1, LASP1, ENO1, INPP4B, PPP1R15A, BHLHE40, ADAM9, YBX1, RAB8B, PTPN12, FNBP1L, CDC73, CALR, CLIP4, BIRC3, ARRDC3, ACTN4

Decreased expression (100):
- GAPDH (glyceraldehyde-3-phosphate dehydrogenase)
- MT2A (metallothionein 2A)
- FTL (ferritin light chain)
- HLA-B (major histocompatibility complex, class I, B)
- IFI27 (interferon alpha inducible protein 27)
- TPT1 (tumor protein, translationally-controlled 1)
- B2M (beta-2-microglobulin)
- TMSB10 (thymosin beta 10)
- S100A10 (S100 calcium binding protein A10)
- RPS29 (ribosomal protein S29)
- PTMA (prothymosin alpha)
- RPS23 (ribosomal protein S23)
- EIF1 (eukaryotic translation initiation factor 1)
- LCN2 (lipocalin 2)
- IFI6 (interferon alpha inducible protein 6)
- EGR1 (early growth response 1)
- ZFP36L1 (ZFP36 like 1 zinc finger CCCH-type)
- RPS25 (ribosomal protein S25)
- SERPINA1 (serpin family A member 1)
- P4HB (prolyl 4-hydroxylase subunit beta)
- RPS6 (ribosomal protein S6)
- ALCAM (activated leukocyte cell adhesion molecule)
- RPS8 (ribosomal protein S8)
- ISG15 (ISG15 ubiquitin like modifier)
- COXFA4L3 (cytochrome c oxidase associated subunit FA4L3)
- RPL28 (ribosomal protein L28)
- BPTF (bromodomain PHD finger transcription factor)
- NABP1 (nucleic acid binding protein 1)
- HMGA1 (high mobility group AT-hook 1)
- RPS24 (ribosomal protein S24)
- TXNIP (thioredoxin interacting protein)
- PABPC1 (poly(A) binding protein cytoplasmic 1)
- RPL19 (ribosomal protein L19)
- BLZF1 (basic leucine zipper nuclear factor 1)
- RPL31 (ribosomal protein L31)
- ZSWIM6 (zinc finger SWIM-type containing 6)
- IFIT3 (interferon induced protein with tetratricopeptide repeats 3)
- LOC102724023 (glutamine amidotransferase class 1 domain containing 3B)
- RPL36A (ribosomal protein L36a)
- TIMP2 (TIMP metallopeptidase inhibitor 2)
- RPS11 (ribosomal protein S11)
- LY6E (lymphocyte antigen 6 family member E)
- RPLP1 (ribosomal protein lateral stalk subunit P1)
- MX2 (MX dynamin like GTPase 2)
- RAB7A (RAB7A, member RAS oncogene family)
- CCNI (cyclin I)
- RPL8 (ribosomal protein L8)
- PLAT (plasminogen activator, tissue type)
- RPS19 (ribosomal protein S19)
- ZBTB20 (zinc finger and BTB domain containing 20)
- ASH1L (ASH1 like histone lysine methyltransferase)
- GPHN (gephyrin)
- RPLP2 (ribosomal protein lateral stalk subunit P2)
- HSP90AA1 (heat shock protein 90 alpha family class A member 1)
- MDK (midkine)
- IFITM1 (interferon induced transmembrane protein 1)
- RPL9 (ribosomal protein L9)
- RPS16 (ribosomal protein S16)
- PITPNC1 (phosphatidylinositol transfer protein cytoplasmic 1)
- RPS14 (ribosomal protein S14)
- MAP1LC3B (microtubule associated protein 1 light chain 3 beta)
- PMP22 (peripheral myelin protein 22)
- SLC25A37 (solute carrier family 25 member 37)
- EXT1 (exostosin glycosyltransferase 1)
- IFITM3 (interferon induced transmembrane protein 3)
- NUMB (NUMB endocytic adaptor protein)
- CD55 (CD55 molecule (Cromer blood group))
- ADAM28 (ADAM metallopeptidase domain 28)
- GCC2 (GRIP and coiled-coil domain containing 2)
- CDCP1 (CUB domain containing protein 1)
- HDAC9 (histone deacetylase 9)
- RPS10 (ribosomal protein S10)
- ZMYND8 (zinc finger MYND-type containing 8)
- EIF2AK2 (eukaryotic translation initiation factor 2 alpha kinase 2)
- TFPI (tissue factor pathway inhibitor)
- YWHAB (tyrosine 3-monooxygenase/tryptophan 5-monooxygenase activation protein beta)
- S100A11 (S100 calcium binding protein A11)
- UBC (ubiquitin C)
- FBXL20 (F-box and leucine rich repeat protein 20)
- MUC1 (mucin 1, cell surface associated)
- BCL2L1 (BCL2 like 1)
- AREG (amphiregulin)
- RPL23 (ribosomal protein L23)
- PKM (pyruvate kinase M1/2)
- HERC4 (HECT and RLD domain containing E3 ubiquitin protein ligase 4)
- DDX60L (DExD/H-box 60 like)
- ANKHD1 (ankyrin repeat and KH domain containing 1)
- MT1E (metallothionein 1E)
- RPS15 (ribosomal protein S15)
- INTS6 (integrator complex subunit 6)
- NRP1 (neuropilin 1)
- PPDPF (pancreatic progenitor cell differentiation and proliferation factor)
- PHLDA1 (pleckstrin homology like domain family A member 1)
- KRT19 (keratin 19)
- FUS (FUS DNA/RNA binding protein)
- PARP14 (poly(ADP-ribose) polymerase family member 14)
- TMC5 (transmembrane channel like 5)
- TOMM20 (translocase of outer mitochondrial membrane 20)
- RABGEF1 (RAB guanine nucleotide exchange factor 1)
- TIMP1 (TIMP metallopeptidase inhibitor 1)

Gene set: Phenytoin (sodium)_CFPAC-1
Phenytoin (sodium) perturbation in CFPAC-1 cell line (Tahoe Therapeutics)
